Organism: Homo sapiens
Source: Harmonizome dataset Tahoe Therapeutics Tahoe 100M Perturbation Atlas
Set type: drug perturbation
Association: gene-drug perturbation associations by differential expression of gene following drug perturbation
Measurement: gene expression by RNA-seq

Increased expression (100):
LMO7, PDE4D, IL1RAPL1, KLF5, PLEC, KRT17, EPB41L1, EXT1, HSPA5, TGM2, AOPEP, SAMD9, AHNAK2, CANX, HSP90B1, KIAA1217, B4GALT5, MXRA5, ANXA1, MTSS1, EIF2AK2, PPP1R15A, MYOF, CAV1, MYH9,
FTH1, BHLHE40, TMSB4X, ITGB8, HNRNPA1, MBNL2, AHNAK, ARRDC3, IFIT2, RNF213, DSPP, CEP250, CSNK1A1, FNDC3B, SEMA3C, EHBP1L1, HIVEP2, DOK5, ADM, STAT1, CALR, TNFRSF21, PARP14, DIAPH1, IFI16,
P4HA1, BLCAP, NFATC2, SPTAN1, KRT14, SYNE2, ZSWIM6, PTPRJ, UBC, RIGI, DSCAM, GBE1, HSPA8, SSBP3, LGR6, TXNIP, MACF1, CAMK1D, HNRNPU, COL17A1, RAD51B, RRBP1, OAS2, NCOR2, DHRS3,
EHF, RBMS3, IFI44L, ABCC1, PRELID2, PLCE1, FLNA, PELI2, HLA-E, ATF4, RSF1, SEMA5A, HERC6, HNRNPA2B1, GPRC5B, PABPC1, ZNF395, SWAP70, EPS8, IFIT1, MX1, KLF4, FNIP1, PDIA4, NPM1

Decreased expression (100):
FLNB NDRG1 B2M HLA-B POTEF CD55 TIMP3 PHLDB2 GAPDH IFITM1 ITGA6 RPLP2 FTL TRIO SCD RPL37A TMSB10 TPT1 RBM39 RPS12 RPS19 IGF2 MT2A S100A11 IFI6
STC1 RPS25 EGR1 BCL2L1 RPS21 MINDY2 RPL31 COX4I1 RPS3 CYP1B1 GNAS CTSA RPL12 FOSL1 CAPRIN2 ADAMTS16 MBNL1 ANXA2 CD44 RPL37 MTPN WSB1 RPS27 ENO1 RPL36
PTMA RPL36A CES2 ANKRD10 ALCAM RPL11 ITGA2 RICTOR ID1 RPS29 RPL35A RPL9 ALDH3A1 POMP RPL26 SLC25A37 SERTAD2 EFHD2 EMP1 PHLDA1 CTSD LAMA5 WASF2 GOLGA4 RPS6
TRPC4AP IFITM3 POLR2A CD59 FOXO1 DOCK5 CYB5R3 DPYD VDAC1 CAP1 GBP4 ZEB1 ARL6IP1 RPS8 SH3BGRL3 RPS24 CNRIP1 HSPG2 RPS14 ARPC2 ANKRD33B RASAL2 IFI27 RPL13A ADAM10

Set: Elimusertib hydrochloride_Hs 766T
Elimusertib hydrochloride perturbation in Hs 766T cell line (Tahoe Therapeutics)
